Ilcs Depletion Macrophages Colitis GSE135492 1
Mus musculus, Enrichr library RNAseq Automatic GEO Signatures Mouse

Study: GSE135492
Set type: genes differentially expressed between conditions of a GEO RNA-seq study

Up-regulated or higher (250):
Olr1, F10, Fam177a2, Ccrl2, Slc7a2, Rffl, Gsr, Ntng2, Cfb, Ifi205, Tnfrsf9, Vti1a, Plek2, Rest, Arhgap31, Mllt6, Jak2, Nampt, Ddhd1, Dock5, Rai14, Pde4d, Sirt6, Zfp366, Ocstamp,
Tfec, Gpr55, Dmbt1, Cd274, Kit, Scin, Lgals3bp, P2ry14, Siglecg, Dpp4, 1600014C10Rik, Cd300lf, Abca13, Pdcd1lg2, Sgk1, Gramd1b, Helz2, Map4k4, Fbxo22, Rnf186, Alpk2, Clec5a, Inhba, D17H6S53E, Ssx2ip,
P2ry10, Grina, Fyco1, Plekha1, Csf2rb2, Fam110a, Dennd4a, Trim15, Ifih1, 2200002D01Rik, Ly75, Sav1, Rtf2, Gsto1, Ldha, Cdc50b, Gm6565, Mrpl43, Kynu, Pcgf3, Hipk2, Stat4, Ctnnd2, Adora2a, Il17f,
Ovol1, Pals1, Pram1, Akna, Sf3b1, Myo1e, Ffar2, Eno1, Tcf25, F7, Spon1, Reg3b, Naip1, Cdh17, Jaml, Arid5b, Gm7293, Larp1, Hdc, Ankrd52, Mif, Arhgef2, Cdkn1a, Pgap6, Lrrc8d,
Pkib, Sec24a, Pmvk, Ecd, Rims3, Irgq, Nos2, Hivep3, Exoc3l4, Kmo, Pfkl, Hvcn1, Ccr7, Adgb, Zfp609, Epcam, Lhfpl2, Cdh1, Zbed4, Hilpda, Fnbp4, Upp1, Tnfaip2, Chi3l1, Gca,
Actn1, Alpk1, Trio, Etfb, Il6, Clec7a, Tbc1d4, Odf2, Spopl, Nipal1, Ccl17, Arrdc4, Gm19680, Coro2a, Ociad2, Vegfa, Satb1, Pdk3, Ifitm1, Eif3c, Cabin1, Ubn2, Cep83, Slc8a1, Ptpn1,
Pik3r1, Hnrnpd, Wapl, Coxfa4l3, Golgb1, Il23a, Bhlhe40, Malt1, Cblb, B3galt5, Mdh2, Stk24, Pgf, Zbtb35, Htra3, Ibtk, Tarm1, Mki67, Pgm2, 9430025C20Rik, Clec4n, Fabp5, Src, Gpr171, Hk2,
Plet1, Lad1, Serpinb1a, Tma16, Lig3, Wdfy4, Nr4a3, Pim3, S100a9, Cish, Dennd3, Cd7, Slc7a11, Tmem131, F3, Dnajc5, Sema7a, Orai2, Rnf24, Itga2b, Zc3h12c, Rab44, Csf2rb, Il12a, Il1a,
Cldn1, Gm5641, Chd7, Braf, Serpinb9, Lipg, Gprc5c, Isg15, Map3k1, Il18rap, Rap2a, Htr7, Crtc3, Stx6, Egr3, Arap2, Kif1a, Ktn1, Il1r2, Met, Ric1, Cd38, Arhgap24, St7, Tmem87b,
Cyfip2, Pmm2, Dnajc12, Gcnt2, Psmb6, Dmxl2, Ccdc88b, Gls2, Prdx6, Ranbp2, Mapk13, Hs3st3b1, Pip5k1a, Nrg1, Rbm7, Retreg1, Arg2, Rhou, Brd1, Asprv1, Map3k14, Napsa, Itgae, Ptbp1, S100a8

Down-regulated or lower (250):
5031439G07Rik, 6430548M08Rik, Abcd2, Abl2, Actr6, Acvrl1, Adgre1, Agmo, Ahsa2, Alms1, Amd1, Arap3, Arhgef17, Arhgef6, Atp6v0a1, Azin1, B3galnt1, Bag3, Baiap2, Banp, Blnk, Bmp2, C1qc, C1qtnf1, C3ar1,
C5ar2, Cacybp, Cadm1, Calcrl, Castor1, Cat, Ccl2, Ccl7, Ccr2, Cd226, Cd300ld, Cd300ld3, Cd79b, Cd81, Cd83, Cdk18, Cdr2, Cebpd, Cgas, Chordc1, Ckb, Clec4a2, Clec4b1, Cnksr3, Cnpy4,
Col14a1, Col4a1, Crim1, Crip1, Ctrc, Cx3cr1, Cyp27a1, Cyren, Daglb, Dgkd, Dnaja1, Dnaja4, Dnajb1, Dnajb4, Dpysl2, Ehd4, Emp1, Endod1, Entrep3, Etv5, Fam111a, Fam174b, Far1, Fbn1, Fcrl2,
Fer, Fgd2, Fgd6, Fgl2, Fhad1, Fhl1, Fkbp10, Fkbp9, Gas2l3, Gbp2b, Glipr1, Glud1, GM10720, Gm12346, Gm5844, Gpihbp1, Gpr31b, Gpr34, Gprc5a, Grem1, H3f3b, Hmox1, Hpf1, Hpgd, Hsp90aa1,
Hsp90ab1, Hsp90b1, Hspa1a, Hspa1b, Hspa4l, Hspa8, Hspb1, Hspd1, Hspe1, Hsph1, Igfbp4, Ighm, Il6st, Ints6l, Itga8, Itsn1, Jcad, Kbtbd3, Kcnj10, Kcnk13, Kcnn4, Kif3c, Kitl, Klf2, Klra17,
Lama4, Lbh, Lfng, Lgals1, LHFP, Lima1, Lmo2, Loxl3, Lpl, Lpxn, Ltbp4, Ly86, Maf, Mafb, Man1a, Mat2a, Mcub, Med11, Mef2c, Mrps6, Ms4a7, Myh10, Negr1, Nfatc2, Nhsl2,
Niban1, Tec, Nrp1, Nt5dc3, Ntm, Ophn1, Osbpl8, Oxct1, P2rx7, P2ry6, Pbx3, Pdgfb, Pdia3, Pdlim1, Pdxk, Pdzd4, Pea15a, Pfkfb4, Phlda1, Pld4, Ccn3, Plxna4, Pparg, Ppfibp2, Ppm1l,
Pros1, Ptprm, Ptpro, Rab3gap2, Rab7b, Ramp2, Rapgef5, Rasal2, Retnla, Rfx2, Rgs10, Rnd3, Rnf141, Rnh1, Rraga, Rtn4, S100a10, S100a13, Sack1f, Cd36, Sdc3, Sema6a, Sema6d, Septin8, Serpinb8,
Serpinh1, Sgms1, Sgpp1, Sh3bp5, Slamf9, Slc11a2, Slc28a2, Slc29a1, Lat2, Smad3, Smagp, Snap47, Sorbs3, Sord, Spon2, Srbd1, St8sia6, Stard8, Stk10, Stom, Stxbp6, Swt1, Syne3, Tagln, Tgfb3,
Tgfbr2, Thbd, Thnsl1, Tle1, Tle4, Tlr12, Tmem176a, Tmem176b, Tmem33, Tmem50b, Tmx4, Tpmt, Tppp, Tppp3, Trim47, Tspan32, Tspyl1, Tubb2a, Ubxn4, Wnt2b, Zfand2a, Zfp125, Zmynd15, Znrf2, Zswim6
